Organism: Homo sapiens
Source: Enrichr library L1000 Kinase and GPCR Perturbations
Set type: genes differentially expressed after knockdown, knockout, mutation or overexpression of the named gene
Resource: https://clue.io/

Up-regulated or higher (300):
ATAD3A, GRIA1, DPY19L1P1, C8orf33, COX7A2, RNF8, GPR75, CDR1, COX10, LOC145678, LIG3, CCR5, FNDC8, C1orf50, BCL2L13, STIM1, CCNJ, TFPI, ERBB3, FAM182B, FBXW10B, HCN4, BTBD7, TUBB7P, GRPEL1,
NELL2, PRDM14, MIER2, TTC1, SLC1A7, SLCO1C1, TUBAL3, TCTN1, NSUN7, MARCHF2, KCNQ3, KLHL35, HLA-DRB1, INTS3, PPM1E, CLCA1, TUBB2A, ZNF254, LRRC41, GPR135, CDK8, NR1H4, CC2D1A, SKIL, RAP1GAP,
RHBDL1, CALCB, MAN2C1, ZFR2, WIPF2, NKX3-1, GABRB1, MAGEC1, CBLB, E2F2, SYT1, HPS4, PIWIL1, PPEF1, GPC5, ACKR2, FOCAD, PSORS1C1, GGA1, RPAIN, GABRB2, ANP32A-IT1, ZNF484, CCR8, RBMX2,
ZNF165, ALLC, LOC100287590, MYH7, GPR143, PVT1, CCDC102B, PRG4, DOT1L, KIF1A, IL17A, EDDM3A, TRIM48, PRUNE2, MTNR1A, PNLIPRP2, HNRNPA0, ZNF223, TAS2R13, SIRT5, ERBIN, LOC100129250, ZNF362, PCDHA5, TPTE,
GRIK2, CHD3, CYP2U1, H3C10, EIF2AK2, IBA57, MRM3, STEEP1, SIM2, OCLM, CPLX2, GUF1, LOC100131825, HLA-E, IL11RA, PIGH, ZBTB1, SLC25A14, AGO4, SLCO1A2, EGF, AKIRIN2-AS1, ITGB5, WWP2, NCKAP1L,
PSPN, NRIP2, ERC2-IT1, TRPC4, TRABD, NR4A3, HOXB13, HIPK3, LY6G6E, KLK10, KIAA0319, SARDH, OLFM1, HAS1, ZNF225, ZNF529, OAZ3, DHX32, MAK, NPDC1, ZNF391, ZIC3, DAAM1, SPAM1, TP53AIP1,
SLC2A4, COMT, SCNN1B, ERI3, MTRF1L, FAM224A, SLC35F5, TRAT1, DIAPH3, NDUFS1, LZTS1, OR1D2, LYRM4, EYA3, ZNF334, DHX15, EPS15L1, MS4A5, MAGI1, PRB3, H2BC17, GATA3, UCN, WDR18, ATRNL1,
RPL17, CLDN14, LEPR, STXBP5L, DKFZP434C153, SOX13, KLHL23, L1TD1, ZNF613, ABI3BP, H2AC4, FMO5, SSBP2, GNRH1, CLEC1A, HDGFL3, RASAL2, HOXB1, KCNAB2, C7, DELE1, RIMS3, CDS1, LRP2BP, GP6,
DMWD, FAM3A, DCUN1D2, GRIK1, RRM2, ZNF493, ETNK2, CHGB, B9D2, CCDC181, OR2J3, EFNB1, IFNA2, ZC3H7B, PAX4, MEG3, USP22, CCL2, IL4, PCNX2, IFNA4, GABRA2, SNX6, ADAM20, LGI1,
OR1E1, PTGER3, FMO6P, TBL1Y, H3C1, ADGRV1, TAAR3P, SPICE1, MCF2L, USH2A, MTHFSD, SEMA6D, ZNF711, GAD2, CTNNBIP1, SPACA9, CDH8, NPFF, KIAA1654, APOOL, HNRNPK, MYO1C, FARS2, GPR22, NCR3,
BAIAP2L2, MAP2K5, ACOT11, DCAF1, SETDB1, DNAJB12, SEC14L5, ATP5MC2, DCLK1, ATP5F1B, IRF9, LRRTM2, TNNI3K, MBD2, ACSBG2, SPATA31C2, TDRD1, CLEC2D, IL5RA, PCDHA6, EBF2, LPAR4, PLA2G12A, IRAK3, PLA2G1B,
SPP1, SLC12A5, HTR1E, MGC4859, NUP160, ARHGAP26, IL21, RANBP17, NDUFA5, ABO, CD47, PTPN2, REG1CP, ANO2, POLR3G, P2RX3, ASIC3, LSM14A, ARSA, OXCT2, FAM204A, FLT4, TMX2, RASSF8, CUTC

Down-regulated or lower (300):
ZFTA, TRAPPC2L, SMC4, MMP14, SLC30A3, POU6F1, LZTR1, DRD2, IGH, RAD9A, EPHA2, CZIB, ESS2, GVINP1, SH3TC2, GPR37L1, AVL9, CREB5, WRAP73, TRAF3IP3, ZNF24, ABCA12, RPL32, RPS6KC1, SYNE2,
UTF1, HPF1, SULT1C2, SLC67A2, SLIRP, CRY2, MRPL58, BRMS1, SLC28A1, CHERP, HCG9, KRCC1, LOC100129648, C2CD5, ACR, LCAT, SRGAP3, VGLL1, RANBP3, RIPOR1, HKDC1, UBE2D4, FAM120C, MASP2, PPP2R5C,
HCN2, SAE1, BNIP3, SLC25A40, ZNF282, CHPF2, RPL39, CTCF, SAP130, PRR14, TLE1, MACROD1, RBM17, ALPG, MVD, GMEB2, GBX1, OGFR, SCLY, AKR1B10, KDELR1, CEP170B, CCDC33, GPR35, CRHR1,
RPL36AL, LHX1, ZNF10, FOXD2, OGFOD3, RBM5, SAMD4A, PTMS, EXOSC4, ZNF200, NDUFB7, AIRE, CBLN1, PIK3C2B, CYP3A43, STARD5, RLBP1, MTMR3, FIS1, AP5M1, SLC22A7, TTC38, APOBEC3G, EXOSC2, IL13,
EIF2B4, RPL30, YAF2, ITPKB, CAAP1, IFNA17, MTMR1, SHC3, DHRS12, PRPF4, CFAP410, TMCO1, ARHGAP1, FAM86C1P, TRAPPC8, ABCF2, PKD1, SLC5A6, PPP1R8, MCM5, ZNF23, RPL6, SMC3, ALG6, ZDHHC3,
SERPINB5, TCP10L, FLJ11710, CD5L, CCNT2, SLC25A13, RASA3, SYNRG, WFDC8, CAMK2A, KCNA10, MRPL46, ADH7, RPL12, PRUNE1, ETV7, RPS27, TNS4, PTPRS, SRF, RPS3A, PTPRN, OXLD1, TMEM243, USP15,
PPP4R3A, UBR7, CARD10, SUPT16H, GSPT1, GPER1, PRKACG, MNAT1, NAT8B, SDK2, SETD2, FBXL15, NR2F6, EPM2A, PSKH1, HNRNPA1, HSPG2, CEP250, GGA2, PPP1R2, POP7, HPS6, GPR45, LYZ, ANGPT4,
AFDN, RHOT2, CEND1, DGKG, CIB2, LLGL2, GLP1R, SEC14L4, WRNIP1, OXT, HUWE1, TESK1, ZSCAN32, RPS6, MCM2, CNPY4, CADM4, FNBP1, EDC4, AKR1C4, UNC50, ITPKC, TOLLIP, NOL12, ATP6V0A2,
BAAT, EXD3, HDHD3, TRIB2, THRAP3, C1GALT1C1, SAMD14, PDCD6, MTHFR, PDGFB, CLCN1, PSMA2, ITCH, ARFRP1, ASIC4, SLC5A5, MTNAP1, CREBBP, HMX1, BOLA1, FGD1, MLX, INPP5J, RBL1, FKBP10,
EGR1, BTN2A3P, FBXO5, BRCA1, RAD54L2, AAMDC, SLC35D2, CHST10, SLC22A13, ELAVL4, SLC2A6, POMP, HMGB3P1, ZNF221, VCPIP1, PAFAH1B1, SNRPD2, RPS8, IVD, TRMT61A, APC2, HELLS, GORASP1, RRAGA, EIF4EBP2,
ISG20L2, ZNF443, IGHG1, RNF40, ALX4, ZNF197, KCNIP1, ADAM30, PHLDB1, LOC100131510, GMNN, ZNF460, PLCB2, CCDC93, TGFBRAP1, EZH2, PDE7B, AVPR1B, HOXD9, RPS24, CMKLR2, PPCDC, KRT83, MMP7, AR,
TPRKB, ANKRD12, ARR3, RCAN1, CTNNAL1, RBM48, CRYGC, SRRT, RPL3, BAZ2A, TTPA, NKX2-5, ZNF212, BIRC7, DNAJC17, RSPH14, TRIM15, AKAP8L, R3HDM1, NFKB2, MYCN, COQ6, GMEB1, KANK1, CNOT4

Gene set: UTS2R knockdown 96h HT29
